Set: SLC6A8
Species: Homo sapiens
Database: Harmonizome dataset LINCS L1000 CMAP CRISPR Knockout Consensus Signatures
Description: solute carrier family 6 (neurotransmitter transporter), member 8. The protein encoded by this gene is a plasma membrane protein whose function is to transport creatine into and out of cells. Defects in this gene can result in X-linked creatine deficiency syndrome. Multiple transcript variants encoding different isoforms have been found for this gene. [provided by RefSeq, Dec 2008] (NCBI Entrez Gene Database, 6535)
Link: https://ncbi.nlm.nih.gov/gene/6535
Set type: gene perturbation
Association: gene-gene associations by differential expression of gene A following perturbation of gene B
Measurement: gene expression by L1000 assay

Increased expression (250):
CHP1, STK10, CASP10, CEP15, FCGBP, DMBT1, CLCA1, LGALS13, CXCL14, DLK1, MUC4, CRABP1, NFATC3, CLEC2B, GOLGA8H, ID1, FRZB, IKZF1, NFKBIE, ITGA4, CEACAM7, COL1A2, PRR7, ISG15, SNAP25,
NPTX2, PROM1, A2M, OXA1L, POSTN, TXNDC9, PTGS2, LSM5, HMGCS1, PCSK1, XYLT1, COL6A3, MAP2K6, LAPTM4B, ADGRF5, LAMP5, MGP, POLG2, LOC283683, CD48, CDH1, TADA2A, ARHGAP15, HDAC9, PSIP1,
MLF1, IFITM1, CTSK, COL2A1, SDHAF3, ACP5, IL27RA, LGALS1, SCGB1A1, JARID2, CADM1, DUOX2, ASPN, DEGS1, RGS10, GCNT3, NPIPB3, BEX1, ENPP1, PHTF2, PADI2, PCSK1N, CDCA4, SERPINF1, ABCA5,
MEF2C, AKR7A2, PCOLCE, CA4, L1TD1, RNASET2, PDCD4, DNMT3B, PPP1R2, UGT2B17, NEFM, OLFM1, TNFRSF17, ATP2A2, FABP7, HOXD1, SH2B3, TMEM41B, HNRNPA3, JCHAIN, C2CD5, BPIFA1, SQLE, MAOA, FXR1,
MPHOSPH9, AMPD1, FAR2, CD300A, GSE1, CHGA, SPINK4, IL13RA2, NR1D2, ICAM2, ARHGEF40, MICAL2, SFTPC, NAP1L1, HIC2, GIMAP6, MT1E, TSPAN7, MAZ, ZG16, MCTP2, UBE2E3, SPOCK2, ADH1B, RIN3,
GNG7, RCAN2, MMP7, ENO2, VDAC3, NELL1, MS4A12, NFAT5, HAT1, SFTPD, AHCYL2, HELLS, NETO2, PYCARD, CHST1, SKP2, CRABP2, PFDN4, NR4A2, EXPH5, ATP8A1, ASS1, C4BPA, LAMC1, CLDN3,
NOTCH2NLA, LCP2, GUCA2A, DKFZP586I1420, CES1, GSTA4, HAUS2, ADORA2B, ENOPH1, ELOVL2, RBM3, OLFM4, RRAS2, PDE8A, TUBA1A, RALGAPA1, ZC3HAV1, POLE2, ANOS1, TLCD3A, HGSNAT, OIP5, DEFA5, PLN, CCR2,
SNAI2, NVL, HIRA, CTNNBIP1, HOXC10, INAVA, ISYNA1, CD93, ADCY1, SEMA4C, SLC17A7, ZBTB20, G3BP2, USP32P2, PRKCB, PDE4D, LPCAT1, KCNS3, TMC5, SPON2, PPP1CB, BARD1, GALC, MAD2L1, PLS3,
COL3A1, TARDBP, VWA5A, NBL1, WIF1, PNOC, ACSL5, MANEA, ZBED5, OLFML2A, TMEM204, NAA40, RCN2, NPM3, PFN2, SNRPA1, SALL2, RNF144A, CLEC3B, FAM234B, KCNN2, GPA33, C14orf132, SLAMF7, ADARB1,
CD83, SPRY1, THBS2, GGCT, LEFTY1, KRT19, KLF10, RUFY2, RAD21, FAM3C, GMFG, PER2, MBL2, SERPINA3, SIKE1, GNAS, CD3D, ITM2C, CYP1B1, FABP1, NID2, CHP2, REG1B, ARMCX2, ANP32E

Decreased expression (249):
CLU, DNAJA3, AZGP1, ANXA3, GATM, TSC22D1, PSAP, LTF, TPD52L1, MAP7, ADI1, WASHC4, PFKP, S100A8, S100A9, CDKN1A, PDZK1, CRISP3, PITX1, KRT7, SERPINB5, GSTP1, FADS3, GBP1, EFEMP1,
LHFPL2, HSPA1A, AMOTL2, CD9, PFKFB3, RGS13, PXDN, AOX1, MET, BASP1, ATF3, SERPING1, RND3, PERP, GRAMD2B, STC2, BTG1, SERPINB2, VEGFC, AMIGO2, UGT2B28, MYOF, BAG3, GPI, HSD11B1,
NRCAM, DRAM1, TACSTD2, ACTN1, SCGB2A2, ANO1, CD81, KRT15, C1R, DEPP1, CSRP2, TMEM176B, HMOX1, CTSB, CXCL10, LGALS3BP, ACADVL, FSTL3, TCL1A, CXCL11, GREM1, SOX9, CYP27B1, SERPINB8, SPOCK1,
PSCA, S100A12, GBP2, KLK11, ZYX, PXDC1, FOSL2, HMGCS2, WLS, CCN3, AREG, KRT8, FOXO1, IRS2, BCL6, MME, CRK, BIK, DIPK1A, ARAP2, CHST15, REEP1, SMAD3, VPREB3, ISG20,
PDE8B, IDO1, GAS1, S100P, MAN2A1, BST2, MID1IP1, UBA1, CHI3L1, CTSA, GULP1, RIN2, C7, LRIG1, AKAP8L, RARRES2, CAV2, SLC1A3, MEIS2, RFTN1, SLC31A2, CD99, ZMAT3, CST3, CEACAM6,
EGR1, FERMT2, KANK1, SDC4, TNFRSF10B, STIP1, KRT23, ETNPPL, IGFBP2, BICC1, CLDN10, ANTXR1, AHCYL1, KRT18, CYFIP2, SLPI, GADD45A, GBA1LP, KLK10, PLPP3, PEA15, WNT5A, IL7R, RBMS1, ADM,
KCNE4, HSPB1, GSTK1, CCNA2, MS4A4A, CNOT4, ALDH1A3, KYNU, SIAH2, ATOX1, RB1, NKX3-1, LIMA1, NDRG1, GAB2, PPP1R15A, PLOD2, ARG1, CDC34, AUTS2, MS4A3, CD19, ARPP21, HOXB6, PLAU,
VDAC1, TYMS, DDX21, CD72, MAP3K7CL, PAK1, ALDOB, GPX1, CA2, MRPS16, KRT6B, RCAN1, SCRG1, KHDRBS3, MAP1LC3B, H1-0, VTN, DIXDC1, CD59, C1S, SLC7A11, SLC43A3, GSTA1, PSEN1, ADAMTS5,
RNF14, ABCC3, TNFRSF12A, CNTN1, PLCB4, ADA, TRIM22, PDGFC, CEBPB, TFPI, DAAM1, FHIT, AHSA1, CRCT1, CPS1, UQCRQ, CTSL, ME3, COL14A1, ADIPOQ, VPREB1, MAP4K4, ALOX5AP, SLC14A1, CXCL2,
SNRPB, MT1M, CTPS1, TCN1, PARD3, IGHMBP2, SOD2, DEFA4, ETS2, USP25, UGGT2, SOX4, TRIM16, PRRG1, RRAGC, DNAJB2, UBE2L6, CXCL9, MGLL, MVP, VCAM1, FHL2, BHMT2, IL18
